Set: Metabolic Bcaas Glycogen Irf4 GSE136623 1
Species: Mus musculus
Database: Enrichr library RNAseq Automatic GEO Signatures Mouse
Study: GSE136623
Set type: genes differentially expressed between conditions of a GEO RNA-seq study

Up-regulated or higher (250):
Insig2, Gm14399, Mat2a, Sil1, Ighm, Mpeg1, Col9a1, Glns-ps1, Mlf1, GM9747, Sack1g, Slc38a4, Sec22a, Iigp1, Cacng7, Cd1d1, Tbc1d4, Sbk2, Nnat, Gm8203, Gm15387, Ube2j1, Lrg1, Gm10052, Gpt2,
Pde3b, Thrsp, Ap4s1, Ighg2c, Nr4a1, Cpne2, C4b, Ift122, Csf2rb2, Slc22a3, Gm6565, Grem2, Gm10290, Klhdc7a, Golm1, Gm38158, Cnih1, Acer2, Map7, Prom1, Ccnyl1, Whrn, Laptm4b, Ergic2, Rel,
Hr, Polk, B4galt1, Tsc22d3, Gm7694, FUT10, Polr1f, Usp18, Plekho1, Slc25a1, Acp5, Ppp1r14c, Bscl2, Hoxa13, Tekt1, Smox, Cep19, Apoc1, Ebag9, Osbpl10, Kansl1l, Igfals, Myo5a, Rhbdl3, Syt9,
Tnfrsf23, Trim67, Jak2, Cidec, Polr3k, Doc2b, Tbkbp1, Ccl8, Gadl1, Zswim4, Zfp708, Kcnc4, Vasn, Cib2, Lep, Tada2a, Cited4, Spryd7, Socs2, Bend3, Htra4, Zfp36, Cdkn2c, Arhgap15, Nkrf,
Rell2, Pkp2, Cdo1, Exoc7, Prkar2b, Fscn2, Hp, Pabir1, Lancl1, Tmem135, Ccdc146, Tspan8, Dlg4, Tob2, Npr3, Ormdl1, Pla2g4e, Ccdc69, Nabp1, Trf, H2bc13, Cln5, Gnpnat1, Mafb, Igf1,
Aacs, Ppp1r3c, Amd2, Otub2, Ddit4l, Tenm4, Adrb2, Slc1a3, Slc6a13, Odc1, Ccl25, Spmip4, Ormdl3, Slc25a15, Sec61b, Itpr1, Popdc3, Rft1, Gm13292, Hsd17b12, Cd28, Arl4a, Zfp930, Slc36a2, Smad3,
Tlcd3b, Sgk1, Aven, Gdf11, H4c9, Lrtm2, Sap30, Mib1, Adora1, Vldlr, Prkcd, Gpr146, Nampt, Megf11, Pnpla3, Zbtb35, Tkt, Sik1, Slc10a6, Tpbgl, Gm8116, Mmd, Glul, Atp1a4, Mrap,
Sh3bp5, Lrp3, Gm14322, Smpdl3b, Glb1l2, Hgsnat, Anxa11, Cdkl2, Itgam, Trarg1, Ccdc57, Scd1, Lpin1, Bmal1, Adipoq, Gadd45g, Ntmt1, Hoxa11, Serpina3n, Lrtm1, Aurka, Proca1, Cebpa, Blm, Cimap1d,
Ca3, Ptk2b, Csf2rb, Cebpd, Lrrc30, B3galnt2, Pomk, Fasn, Fras1, Gm10163, Adap1, Fosl2, Kcnf1, Cyp20a1, Errfi1, Shc2, Slc25a25, Rmi1, Gck, Tm2d1, Lingo3, Gfer, Gm43302, Inhbb, Lipe,
Zfp970, Ar, Ddit4, Fhl3, Tead4, Asb5, Mettl21c, Cd27, Galnt7, Phlda3, Rmi2, Cish, Nrep, Acaca, Mpg, Slc1a5, Angptl4, Bkgd, Plin1, Neto2, Ctxn3, Cmbl, Hmga2, Dusp29, Hddc3

Down-regulated or lower (250):
Abca6 Abca8a Abca8b Abr Acap2 Acta2 Adcy7 Adgrf5 Adh1 Aff3 Agap1 Agap2 Ahr Ak4 Akr1c14 Alas2 Aldh3b1 Als2cl Angptl1 Ankrd23 Aplnr Aqp1 Arap3 Arhgap23 Arhgef15
Asap1 Asb18 Atcay Atg16l2 Atosa Bcam Bcas1 Bcl2l11 C1qtnf2 Ca8 Cacna1g Cacna1h Card10 Cbx6 Ccbe1 Ccl21f Ccl24 Cd200 Cd93 Cdh5 Chn1 Chrna1 Chrnd Cldn1 Clec3b
Clip3 Clstn1 Cmtm3 Cobll1 Col15a1 Col1a1 Col1a2 Col20a1 Col3a1 Col4a5 Col5a1 Col6a1 Col6a2 Col6a3 Colgalt2 Coro1c Cplane1 Cpm Crispld2 Cxcl12 Cygb Daam2 Dact1 Dbn1 Dcn
Ddah2 Dock6 Dpysl2 Efna1 Elf4 Elmo1 Eln Emilin1 Entpd2 Nbl1 Ephb4 Fam171a2 Fam181b Fam217b Fam43a Fblim1 Fbln2 Fkbp10 Flna Flnb Flt1 Flt3l Flt4 Fmnl3 Fn1
Fnbp4 Fndc1 Foxp1 Fzd6 Gadd45b Galnt18 Gja4 Gli3 Glis2 Gm13301 Gm15645 Gm4609 Gpihbp1 Gpr153 Gsdmd Heyl Hic1 Hspa12b Hspg2 Igf2 Il33 Inf2 Irag1 Irf4 Itga8
Itpkb Jcad Kank3 Kazn Kcnj8 Kif26a Klf3 Klf5 Lamb1 Leng8 LHFP Lhx6 Lims2 Llph-ps2 Lmo1 Loxl2 Ltbp4 Lyn Map4k2 Mapk8ip3 Marcks Lpcat4 Mcf2l Mgl2 Mmp2
Mrgprf Mycn Myct1 Myh11 Myl9 Mylk Myo1b Myo1d Myo7a Myo9b N4bp3 Nherf2 Niban1 Niban2 Nid2 Nos3 Nova2 Numbl Nynrin Opcml Osbpl3 Pbld2 Pcdh12 Pcdhga10 Pde10a
Pde3a Pdgfra Pdgfrb Pdlim4 Pea15a Pear1 Phyhip Pik3r6 Plac9 Plcb4 Plxdc2 Podxl Pou3f1 Pkd2 Prx Ptgfrn Pwwp3a Ramp2 Rarg Rassf9 Rbp1 Rcn3 Reck Ret Retnla
Rgs12 Rgs4 Rgs5 Rhou Ripor1 S1pr3 S1pr4 Scara5 Sdc2 Sdc3 Setd5 Spp1 Sh3tc2 Sigirr Sipa1 Sipa1l2 Smim3 Sox18 Sox7 Sparcl1 Spata13 Sptan1 St6gal1 Stk10 Stmn1
Stum Stxbp6 Sugp2 Tbx2 Tcf15 Tie1 Tmem132a Tmem47 Tnxb Trappc12 Trp53i11 Tspan13 Tspan2 Tubb4a Ufsp1 Vangl1 Vit Vtn Vwa3b Wdfy1 Wdr54 Wnt5a Xpo6 Zdhhc24 Zfp36l1
